A549 RAMELTEON 10NM 24H
Homo sapiens, Enrichr library Sciplex Drug Perturbation Signatures 2025

Set type: genes differentially expressed after treatment with a drug or compound
Resource: https://jaspar.elixir.no/

Up-regulated or higher (500):
AAK1 ABCC1 ABCC2 ABTB3 ACLY ACSF3 ACTG1 ACTN4 ACTR1A ACTR2 AGFG1 AHCYL1 AHI1 AHNAK AHNAK2 AIFM2 AK1 AKR1B1 AKR1B10 AKR1C1 AKR1C2 ALDH1A1 ALDH3A1 ALG13 AMMECR1L
ANAPC11 ANKRD11 ANKRD13D ANKRD33B ANXA1 APRT ARHGAP21 ARHGAP29 ASAP1 ASCC3 ATAD2 ATAD5 ATP1B1 ATP1B3 ATP2B1 ATRX AVEN BANP BAZ1B BBS4 BCAP31 BLTP2 BRCA2 BRI3BP BSG
BTBD1 CADM2 CALM1 CALU CAMKMT CANX CAPZB CASK CCDC18 CCDC47 CDIN1 CEACAM6 CELF1 CENPF CENPI CEP128 CEP20 CEP290 CEP83 CEP89 CHD1 CHD9 CHORDC1 CIAO1 CISD2
CLIP1 CLTC CLU CLYBL CMIP CNDP2 CNOT1 CNTLN COPB2 COX4I1 COX8A CPLX2 CPNE8 CREB1 CRTAP CSE1L CTPS1 CTSA CUEDC1 CUL3 CXXC5 CYP2S1 CYTH3 DBT DCAF7
DCBLD1 DCBLD2 DCTN4 DDX50 DENND1A DENND1B DGKZ DHCR7 DIAPH3 DICER1 DIPK1A DMWD DNA2 DNAJA1 DNAJC7 DNM1 DPY19L1 DPYSL2 DSPP DST DSTN ECT2 EFR3B EHD2 EI24
EIF2AK1 EIF2S2 EIF3H EIF3K EIF3M EIF4B EIF4G3 EIF5AL1 ENO1 ENTPD4 EP400 EPC1 ERCC1 EREG ERMP1 ERRFI1 ESF1 ETFA EXOSC10 EXT2 FAH FAM13A FAM193A FANCA FAT1
FAU FBL FBXL18 FBXL5 FDFT1 FERMT2 FGF13 FKBP3 FLNA FLNB FNBP1L FRK FTH1 FTL FZD6 GALNT10 GAPDH GATAD2B GCLC GCNT2 GIPC1 GIT1 GMNN GNAS GNE
GNPDA1 GOLGA4 GOLM1 GPC6 GPS1 GPS2 GPX2 GSK3B H1-3 H2AX HDAC4 HEATR1 HELB HIF1A HINT1 HJURP HNRNPU HNRNPUL1 HSCB HSP90AA1 HSP90AB1 HSPA4 HSPD1 IDE IGF2BP3
ILRUN INVS IPO7 IQGAP1 ITGA6 JAK1 KCNH8 KDELR1 KIAA1549 KIAA1671 KIDINS220 KIF2A KMT2C KPNA3 KPNB1 KRT18 KRT7 KRT8 KRT81 LAMP1 LGALS3 LHFPL2 LMAN1 LMNA LNX1
LRCH3 LRP6 LRP8 LRRFIP2 LYN LYPLA1 MAP3K1 MAP4 MAP4K5 MAP7 MAPKAP1 MAPRE1 MAPRE2 MARCHF7 MBD4 MBD5 MBNL1 MCMBP MCRS1 MDM2 MDM4 MED13 MESD MFSD12 MGST1
MIER1 MKI67 MKRN1 MMS22L MRPL30 MSH2 MSH3 MTCH2 MTDH MTFMT MTPN MTREX MUSK MYL6 MYO10 MYOF NAA15 NCBP1 NDC80 NEDD9 NEO1 NFE2L1 NFIA NHSL1 NIN
NOLC1 NONO NOP56 NOPCHAP1 NPM1 NR1H2 NRCAM NRF1 NRIP1 NRP2 NSD2 NTMT1 NUDC NUP153 NUP62 NUP88 NXN NXPE3 ODF2 OSBPL3 OSGIN2 OST4 PA2G4 PARD3 PATJ
PAXBP1 PAXIP1 PCBP2 PCLAF PCM1 PCNT PFN1 PHACTR2 PHGDH PIGK PKM PLCXD3 PLS3 PNKP POGZ POLE POLK POLR1A PPIG PPP1CB PPP1CC PPP1R8 PPP2R2C PPP3CA PPP4R1
PRC1 PRKCA PRKD1 PRKD2 PRKDC PRNP PRPF38B PRR14L PRRC2C PSMB5 PSMB6 PTBP1 PTGES3 PTMA PTMS PTPN4 PUM3 R3HDM1 R3HDM2 RAB10 RAB33B RAB6A RAD23A RAD51B RAN
RBM23 RBM25 RBM47 RCC1 RDH11 REV1 RHOT1 RNASEK RNF4 RNGTT ROCK2 RPAP2 RPL19 RPL37A RPLP0 RPLP1 RPLP2 RPRD1A RPS23 RSRC1 RUSC2 S100A4 S100A6 SAMD4B SASS6
SCAP SCARB1 SCD SCFD2 SCLT1 SDC1 SEM1 SEMA3C SEPHS1 SEPTIN10 SERTAD2 SET SETBP1 SETX SGCD SHCBP1 SHTN1 SLC12A2 SLC25A17 SLC2A6 SLC35F3 SLC38A1 SLC3A2 SLC40A1 SLC7A5
SLIT3 SLPI SLX4IP SMARCA2 SMARCC1 SMARCE1 SMURF1 SMYD3 SNTB2 SNX17 SPAG1 SPAST SPG21 SPINT2 SQLE SRP72 SSH1 STAT1 STEAP3 STMN1 STT3B SUFU SUGP2 SURF4 SYNE2
SYNRG SYT1 TANC1 TANGO6 TAOK1 TAPT1 TASOR2 TBC1D5 TBCK TBL3 TDRD3 TEAD1 TFB2M TMBIM6 TMCC1 TMEM131 TMEM184A TMEM39A TMEM41B TMSB10 TMTC2 TMTC3 TMX1 TNFAIP8 TNFRSF1A
TNPO1 TNS3 TOB1 TOP2B TOPORS TP53BP2 TPI1 TPM3 TPR TPX2 TRAF3 TRAPPC12 TRIM56 TSR3 TTC3 TTF2 TUFM TXNDC15 U2SURP UBE2D3 UBE2G1 UBE2R2 UBL4A UBR4 UCHL1
UCK2 UGDH URB1 USP15 USP34 UXS1 VEZT VPS72 VPS8 WAPL WDR62 WDR72 WDR76 WWC2 WWTR1 XPO4 YWHAB ZBTB7A ZC3H7A ZFR ZMYM4 ZNF592 ZNF644 ZNHIT1 ZNRF3

Down-regulated or lower (500):
AAGAB, AARS1, ABCC3, ABCC4, ABI2, ACACA, ACSL3, ACVR1, ADAMTS10, AFF4, AGAP1, AGO2, AGPAT5, AKAP13, AKR1C3, AKT3, ALCAM, ALPK2, ANKRD17, ANKRD27, ANKRD44, ANKS1A, ANTXR1, ANXA13, AOPEP,
AP3D1, APP, APPBP2, AQR, ARF1, ARFGEF3, ARHGAP26, ARHGEF11, ARHGEF28, ARHGEF3, ARID2, ARMH3, ATAD2B, ATE1, ATG10, ATG14, ATP6V0A1, ATP6V1A, ATRN, ATXN2, ATXN3, AVL9, AXL, B4GALT1, BAIAP2L1,
BAZ2B, BHLHE40, BIRC6, BMERB1, BMPR1A, BMPR1B, BRAF, BRD10, BTG1, C2CD5, CA12, CAB39, CABLES1, CACNA1D, CACNA2D1, CALD1, CAMK2D, CAPNS1, CBFA2T2, CCDC138, CCNB1, CCNI, CD44, CD46, CDC123,
CDC27, CDK13, CDK19, CDR2, CEMIP2, CERT1, CHGB, CHKA, CHST11, CMTM8, CNKSR3, CNNM2, CNOT2, CNTN1, CNTNAP3B, COG5, COMMD10, COP1, COQ8B, CP, CPLANE1, CRIM1, CSGALNACT1, CSPP1, CSTPP1,
CTNNA1, CWF19L1, CYP24A1, DAG1, DCAF6, DCLRE1C, DENND4A, DENND4C, DENND6A, DERA, DGCR2, DHX34, DIS3L2, DNAJC10, DNMT3A, DNPEP, DOCK8, DSCAML1, DUSP5, EDARADD, EEA1, EFL1, EFNA5, EHBP1, EIF2S3,
EIF3B, EML4, ENOSF1, ENSA, EPHX1, EPS8, ERBIN, ERC2, ETNK1, EVI5, EXOC6B, FAM107B, FAR1, FBXL17, FBXO11, FBXW11, FCHSD2, FGA, FGB, FGD6, FGG, FILIP1, FKBP5, FMNL2, FN1,
FNBP4, FNDC3B, FOSL2, FRYL, FTCDNL1, FUBP3, FUS, FYCO1, GABRB3, GALM, GALNT15, GALNT2, GFPT1, GLIS3, GMDS, GNAQ, GNPTAB, GOLGB1, GOT2, GPATCH8, GPCPD1, GPR135, GPRC5A, GRAMD1A, GRIN2D,
GSE1, GSR, GTF2IRD1, GTPBP4, GULP1, HAGH, HECTD4, HGSNAT, HIP1, HKDC1, HM13, HNRNPC, HNRNPF, HOMER2, HSPA9, IFT140, IFT81, IGFBP3, IGFBP4, IMMP2L, INPP4B, INTS8, IRS2, ITFG1, ITGA3,
ITGB5, ITSN1, JMJD1C, KANSL1, KANSL3, KAT6A, KDM2A, KDM5A, KDM7A, KEAP1, KIAA1958, KIFC3, KLHL15, KPNA4, KYNU, LAMC1, LGALS12, LGALS3BP, LGR4, LMAN2, LMNB2, LPGAT1, LRMDA, LRP12, LRP5,
LRPAP1, LSM14A, LTBP1, LUC7L, MACROD2, MAML3, MAP3K14, MAP3K5, MAVS, MBTPS1, MCU, MED13L, MELTF, MFHAS1, MKLN1, MLLT3, MLPH, MORF4L1, MRTFA, MSI2, MSN, MTOR, MUC5B, MYADM, MYO19,
MYO1D, MYO1E, MYO9A, N4BP2L2, NAA40, NAP1L1, NBAS, NBEA, NCOA2, NCOR1, NECTIN2, NEK1, NFAT5, NFX1, NINL, NIPBL, NIPSNAP1, NLGN4Y, NME7, NOP58, NOSTRIN, NPEPPS, NR1D2, NR2C2, NR3C1,
NRG1, NTN4, NUCB1, NUDCD1, NUMB, OPA3, OTUD7B, P3H4, P4HB, PACS1, PACSIN2, PAK4, PALS2, PAPPA, PARD3B, PCDH9, PCED1B, PCMT1, PCNX2, PDCD4, PDCD6IP, PDE3A, PDE4B, PDE4D, PDE7B,
PDE8A, PDIA3, PDXK, PELI2, PGAP1, PGLS, PHF21A, PILRA, PIP4K2A, PIR, PLCB1, PLCB4, PLEKHA6, PLEKHA7, PLEKHH2, PLOD2, PLPP1, POLR2A, PPFIBP1, PPIB, PPP1R13B, PPP2CB, PRICKLE2, PRKAA1, PRPF3,
PSD3, PSMA5, PTEN, PTGR1, PTGS2, PTPN2, PTPRF, PUM2, PUS7, QRICH1, RAB1A, RABL6, RACK1, RALGAPA1, RANBP17, RAP1B, RAP1GAP2, RAPH1, RBM3, RBM39, RBM6, RCOR1, RERE, REV3L, RFX7,
RHOA, RHOBTB1, RHPN2, RIN2, RNASEH1, RNF115, RNF145, RNF19A, RNF216, ROBO1, RORA, RPH3AL, RPL28, RPL35, RPL37, RPL38, RPL39, RPL6, RPRD2, RPS11, RPS16, RPS17, RPS20, RPTOR, RRAS2,
RSRC2, SBNO1, SCAF11, SCAPER, SCMH1, SCN8A, SEC24B, SEC63, SEMA4B, SERPINA2, SERPINB1, SESTD1, SETD5, SEZ6L2, SFTPA2, SGMS1, SH3D19, SH3PXD2A, SH3RF1, SINHCAF, SIPA1L3, SLC22A3, SLTM, SMAD2, SMARCC2,
SMC5, SMC6, SNF8, SOS1, SP3, SPATA6L, SPIDR, SPNS1, SPRED2, SQSTM1, SRGAP1, SSH2, SSR3, STIL, STK24, STRN3, SUMF1, SUPT16H, SVIL, TACC2, TAF1, TAOK3, TAPBP, TBC1D8, TBCA,
TCF25, TENT2, TFPI, TGFBI, THSD4, THSD7A, TKT, TLK2, TM4SF20, TM4SF4, TMED10, TMED3, TMEM165, TMEM87A, TMOD3, TNFRSF10B, TNKS2, TNRC18, TNRC6B, TP53BP1, TP63, TPCN1, TPM2, TPM4, TRAP1,
TRERF1, TRIP12, TSLIG1, TTC19, TTC28, UBAP2, UBE2E2, UBE4A, UBN2, UNC93B1, URI1, USO1, USP3, USP32, USP36, USP9X, UTY, VCAN, VCP, VMP1, VPS13C, VPS54, WASF2, WDFY3, WDR12,
WDR20, WDR89, WNK1, WRN, XIAP, YAP1, YWHAE, YWHAG, YWHAZ, ZBTB20, ZCCHC10, ZCCHC7, ZFAND3, ZFAND6, ZFHX3, ZFX, ZMAT4, ZMPSTE24, ZMYND8, ZNF292, ZNF609, ZNF623, ZNF638, ZNF800, ZZEF1
